Organism: Mus musculus (genes given as human orthologs)
Source: Harmonizome dataset GEO Signatures of Differentially Expressed Genes for Gene Perturbations
Set type: gene perturbation
Association: gene-gene associations by differential expression of gene A following perturbation of gene B
Measurement: gene expression by microarray

Increased expression (267):
ABRA, ACSBG2, ACTA1, ADAMTSL5, ADCY7, ADGRL2, ADRA2A, AFAP1L2, AKR1E2, AMOTL2, AMTN, ANXA1, ANXA3, ANXA4, ANXA5, ARHGEF16, ARHGEF5, ARID3A, ARL4C, ART5, ASCL2, ATP11A, BBX, BCOR, BHMT,
BRMS1, BTG2, CACNA1H, CAP2, CARD10, CCAR1, CCDC182, CCN1, CCR5, CD40LG, CDKN3, CEBPB, CFHR1, CHDH, CHFR, CHIT1, CIDEA, CIMIP4, CITED2, CLDN3, CLDN4, CLDN7, CLN6, CMTM3, CNN2,
COL4A1, COL4A2, CPM, CRACDL, CREB3, CRYAB, CSRP1, CUL7, CUTC, CYBA, DDX24, DHX35, DKK1, DLX2, DSC2, DSP, DUSP9, DYNLT3, DYSF, EFHD2, EIF2B4, ELOVL1, EPHA7, EPPK1, EPS8L2,
ERCC4, ERICH3, EXOC3L4, F3, FAM174B, FAM90A1, FBN1, FBXL12, FBXO21, FGFBP1, FKBPL, FNDC3B, FOXK2, FRMPD2, GADD45G, GALNT9, GARIN4, GATA2, GDF10, GJB3, GJB5, GLS, GNG12, GOLGA7B, GPAT3,
GPR15, GSN, H19, H6PD, HAND1, HIBCH, HIPK3, HNRNPUL2, HOXB7, HTR1B, ID3, IDO2, IFFO2, IFITM5, IGF2, IGSF6, IL6, IPO13, IRF6, IRX3, JUN, KCNA7, KCNAB1, KCTD10, KCTD15,
KIRREL3, KLF6, KLHL11, KLRD1, KRT18, KRT19, KRT24, KRT34, KRT7, KRT8, LCP1, LDOC1, LGALS1, LGALS9B, LKAAEAR1, LOC389895, LPP, LRRC71, LRRTM4, LXN, MAPK1, MARVELD2, MBNL2, MBNL3, MCM9,
MEX3B, MFSD2B, MORC4, MRPS34, MS4A8, MYD88, NDRG1, NEK8, NEUROD2, NINJ2, NOL12, NRK, NTSR2, NUAK1, NXPH1, OLR1, OPRM1, OR11H4, PARD6B, PARM1, PARVA, PDE6G, PDLIM2, PDZD2, PEA15,
PEG10, PERP, PHLDA1, PHLDB2, PLAC1, PLCB1, PLCZ1, PLEKHF2, PLEKHG2, PLEKHH1, PLET1, PLIN2, PMP22, PNLIP, PPARG, PPFIA3, PPP1R42, PRAMEF12, PRKRA, PRSS8, PSAP, PYGL, RAB20, RALGDS, RAPGEF2,
RBM46, RBMS1, REEP5, RGS12, RHBDL3, RHOB, RHOU, RIOK1, RIPK4, RNF128, S100A6, SBSN, SCRG1, SELENON, SERPINE1, SERPINH1, SFMBT2, SHTN1, SLC25A12, SLC25A24, SLC30A4, SLC38A4, SLC40A1, SLC4A2, SLC6A5,
SNX33, SNX7, SORT1, SOWAHB, ST18, STRA8, TAGLN, TAX1BP3, TBC1D8, TEX22, TFAP2C, TGFB1I1, TGM2, THBS1, TINAGL1, TKTL2, TLCD4, TM6SF1, TMBIM1, TMEM239, TMEM37, TNR, TPH2, TRIM8, TSPAN9,
TUFT1, UBA7, UBXN11, UNC5B, VAMP8, VAV3, VGLL3, VNN1, WASF3, WDR25, WNT7B, WWTR1, YPEL4, ZFP30, ZNF780A, ZXDB, ZYX

Decreased expression (211):
A2M, AAAS, AASS, ABI3, ADORA3, AGT, AMN, APOBEC3B, APOE, APPL2, ARID3B, ARPC5L, ARVCF, AUNIP, AUP1, B3GALT1, BRAT1, CABP7, CACNA2D3, CBLIF, CCDC175, CCL22, CCND1, CD160, CD209,
CDC34, CENPV, CERS4, CNTD1, COCH, COL10A1, COL4A6, CPA3, CRIPTO, CRYBA4, CSE1L, CSMD2, CTSC, CUBN, CXCR6, CYP4F22, DCDC2, DGKB, DIABLO, EGR1, EME2, ENOX1, ENTHD1, EPHB6, EPHX2,
ERAS, ERP29, ETV5, FANCC, FGF4, FHOD3, FLRT2, FMO4, GABRA4, GALR1, GAP43, GBX2, GDF3, GFRA4, GLI2, GPR132, GPR179, GPR22, GRIK1, GTF3C1, GTSF1L, HAND2, HCK, HOXA13, HPX,
HSD17B14, HSD3B1, HSPA4, IFITM3, IGHMBP2, IGSF10, IL10RA, INA, INPP1, IRGC, JAM2, KLRB1, KRTAP4-8, LAMA1, LCA5L, LDHAL6B, LEFTY1, LEFTY2, LIPF, LOC101929327, LOC102723545, LRP2BP, LRRC2, LRRC34, LSM14A,
LVRN, MAPK14, MCF2, MID1IP1, MORC1, MORF4L1, MYL11, MYO9A, NCAM2, NEFH, NEU2, NEUROD1, NID2, NODAL, NPL, NR0B1, NTM, NXPE2, OOEP, OR13J1, OSR2, OTOP3, OTUD4, OTX2, OVCA2,
P2RY10, P2RY4, PALD1, PAQR5, PHC1, PHF11, PIM2, PIPOX, PLCB3, PNP, POC1A, POU3F4, POU4F2, POU5F1, PPP2R5A, PRDM16, PRPF8, PSD, PSMA8, PTPRU, PYCR1, RAB11FIP3, RARG, RARRES2, RD3,
RGL3, RIBC2, RIPK2, RLN1, RNF32, RNFT2, RPS15A, RPS20, RPSA, RTL3, RTL8C, SAP30, SCMH1, SERPINB7, SFRP2, SGCA, SGSM2, SH3GLB2, SINHCAF, SIRPA, SLC27A2, SLC47A1, SLC6A15, SLC7A3, SLC7A7,
SLC9B2, SMARCA1, SMIM15, SOX5, SPINK1, STMN2, STYXL2, SYCN, SYT16, TCEA3, TCL1A, TMEM216, TMEM236, TMEM252, TMEM47, TRH, TRIM2, TRIM69, TRMT2A, TTPA, UFSP2, UPP1, VEGFC, VPS54, VTA1,
WDR5B, WNT9B, XK, XKR6, YTHDC1, ZBTB8A, ZC3H3, ZIC3, ZIC5, ZNF385A, ZNF423

Set: OCT4_KD_GDS1824_135_mouse_embryonic stem (ES)
Study: GDS1824
Link: http://www.ncbi.nlm.nih.gov/geo/query/acc.cgi?acc=GDS1824
